Organism: Homo sapiens
Source: Harmonizome dataset Carcinogenome Chemical Perturbation Carcinogenicity Signatures
Set type: small molecule perturbation
Association: gene-small molecule perturbation associations by differential expression of gene following small molecule perturbation
Measurement: gene expression by L1000 assay

Increased expression (32):
P4HTM STIMATE HERC6 AMDHD2 E2F2 PLS1 UBQLN2 ADRB2 PRR15L ATP11B KCNK1 CYCS TIAM1 NFKBIE UBE2L6 JADE2 DIPK1A SST EPHA3 PLSCR3 LDOC1 CGRRF1 VGLL4 TRMT61B TSLIG3A
APOC3 COX7A2L NUDT2 IRF9 SERPINC1 ADH5 APH1B

Decreased expression (43):
- LDHD (lactate dehydrogenase D)
- CCDC86 (coiled-coil domain containing 86)
- HSD17B11 (hydroxysteroid 17-beta dehydrogenase 11)
- ST6GALNAC2 (ST6 N-acetylgalactosaminide alpha-2,6-sialyltransferase 2)
- LOC124907782 (dual specificity protein phosphatase 22)
- TRIB3 (tribbles pseudokinase 3)
- IARS2 (isoleucyl-tRNA synthetase 2, mitochondrial)
- KDM3A (lysine demethylase 3A)
- HMGCS1 (3-hydroxy-3-methylglutaryl-CoA synthase 1)
- GNAS (GNAS complex locus)
- YTHDF1 (YTH N6-methyladenosine RNA binding protein F1)
- AZGP1 (alpha-2-glycoprotein 1, zinc-binding)
- TCTN1 (tectonic family member 1)
- HEATR1 (HEAT repeat containing 1)
- TLCD3A (TLC domain containing 3A)
- PCNA (proliferating cell nuclear antigen)
- DHRS7 (dehydrogenase/reductase 7)
- FOS (Fos proto-oncogene, AP-1 transcription factor subunit)
- JAK1 (Janus kinase 1)
- TRAP1 (TNF receptor associated protein 1)
- CRKL (CRK like proto-oncogene, adaptor protein)
- FCHO1 (FCH and mu domain containing endocytic adaptor 1)
- LZTR1 (leucine zipper like post translational regulator 1)
- GDF15 (growth differentiation factor 15)
- PRAME (PRAME nuclear receptor transcriptional regulator)
- SORD (sorbitol dehydrogenase)
- SLC25A13 (solute carrier family 25 member 13)
- CYP26B1 (cytochrome P450 family 26 subfamily B member 1)
- TSFM (Ts translation elongation factor, mitochondrial)
- NAMPT (nicotinamide phosphoribosyltransferase)
- STAT5A (signal transducer and activator of transcription 5A)
- CHI3L2 (chitinase 3 like 2)
- EEF1AKMT3 (EEF1A lysine methyltransferase 3)
- MACIR (macrophage immunometabolism regulator)
- THAP7 (THAP domain containing 7)
- FAR2 (fatty acyl-CoA reductase 2)
- MACROD1 (mono-ADP ribosylhydrolase 1)
- IMMT (inner membrane mitochondrial protein)
- SETX (senataxin)
- GCC1 (GRIP and coiled-coil domain containing 1)
- CAB39 (calcium binding protein 39)
- GHR (growth hormone receptor)
- CDKN2A (cyclin dependent kinase inhibitor 2A)

Set: CRCGN011_HEPG2_24H:H08
doxylamine 20.0 um perturbation at 24 h in HEPG2 (Carcinogenome)
